# CPC014 VCAP 6H-hy-11006-10.0

Organism: Homo sapiens
Source: Enrichr library LINCS L1000 Chem Pert
Set type: genes differentially expressed after treatment with a drug or compound
Resource: https://clue.io/

Up-regulated or higher (56):
AKR1C3 ALAS1 APOE APPBP2 ARHGAP28 ARID5B ASGR2 BCL7C C1orf116 CA12 CALU CCND2 CDC14B CHRDL1 CIZ1 CLTA COPS8 COPZ2 CRISP1 CSNK2A1 DNAH6 DYRK2 EI24 GHR GNAI3
GTF2H3 GTF3C5 HLA-DMA IFNGR1 IGFBP2 ITPR1 MYG1 NOTCH1 NOX4 NPHP4 ODR4 P4HA2 PDIA6 POU5F1P4 PRKAR1B PRKCQ PSMA2 RAB3GAP2 RAD50 RASL12 SKP1 SORBS3 SPAG7 SYK SZRD1
TAF1A TAX1BP1 TCF20 ZNF83 ZNF862 ZNF91

Down-regulated or lower (44):
- PLEKHH3 (pleckstrin homology, MyTH4 and FERM domain containing H3)
- AKAP13 (A-kinase anchoring protein 13)
- MACF1 (microtubule actin crosslinking factor 1)
- CD81 (CD81 molecule)
- ANKRD7 (ankyrin repeat domain 7)
- EIF6 (eukaryotic translation initiation factor 6)
- ALDH3B1 (aldehyde dehydrogenase 3 family member B1)
- FCER1G (Fc epsilon receptor Ig)
- ALDOA (aldolase, fructose-bisphosphate A)
- HOOK1 (hook microtubule tethering protein 1)
- BZW1 (basic leucine zipper and W2 domains 1)
- CCNF (cyclin F)
- COPB2 (coat protein complex I subunit beta 2)
- AURKA (aurora kinase A)
- AKR7A3 (aldo-keto reductase family 7 member A3)
- CD84 (CD84 molecule)
- SMNDC1 (survival motor neuron domain containing 1)
- HLA-DRA (major histocompatibility complex, class II, DR alpha)
- KAZALD1 (Kazal type serine peptidase inhibitor domain 1)
- NRIP3 (nuclear receptor interacting protein 3)
- GPR161 (G protein-coupled receptor 161)
- AKR1C1 (aldo-keto reductase family 1 member C1)
- ABCE1 (ATP binding cassette subfamily E member 1)
- ARHGAP26 (Rho GTPase activating protein 26)
- GATA3 (GATA binding protein 3)
- KANSL1L (KAT8 regulatory NSL complex subunit 1 like)
- NPR1 (natriuretic peptide receptor 1)
- DTNA (dystrobrevin alpha)
- CNDP2 (carnosine dipeptidase 2)
- BLOC1S1 (biogenesis of lysosomal organelles complex 1 subunit 1)
- IL16 (interleukin 16)
- CTNNA1 (catenin alpha 1)
- HAVCR1 (hepatitis A virus cellular receptor 1)
- ACHE (acetylcholinesterase (Yt blood group))
- ICAM3 (intercellular adhesion molecule 3)
- CACFD1 (calcium channel flower domain containing 1)
- GYG2 (glycogenin 2)
- ANKRD12 (ankyrin repeat domain 12)
- CLN3 (CLN3 lysosomal/endosomal transmembrane protein, battenin)
- COL4A6 (collagen type IV alpha 6 chain)
- TIMM9 (translocase of inner mitochondrial membrane 9)
- DPP6 (dipeptidyl peptidase like 6)
- PCM1 (pericentriolar material 1)
- ACOT7 (acyl-CoA thioesterase 7)
